Set: Define Inhibitory Lxrs Pparg GSE77039 1
Species: Homo sapiens
Database: Enrichr library RNAseq Automatic GEO Signatures Human
Study: GSE77039
Set type: genes differentially expressed between conditions of a GEO RNA-seq study

Up-regulated or higher (250):
HAS3, CEP170B, KRT13, MRPS2, GATAD2A, SPATA13, CEMIP, LAD1, EMP1, CRAT, ITPK1, DKC1, LMNA, IGFL2, AVEN, ACAA1, TRNP1, GPX3, CAVIN1, TSR1, PLAGL2, SLC25A32, SLC35E4, PRSS3, RNF223,
CPNE7, GPX4, PIM1, AADAC, DENND4C, CAPG, ACOT11, SUN2, HSDL2, H2AJ, KRT8P12, NKD2, CYP24A1, PELP1, PDE4C, MRTO4, CAPN2, NR1H4, UPK3B, LTBP1, SRPX2, ABO, CHST11, TP53I13, ACSL1,
RAD23B, FER1L4, MRPS18B, HR, CLPB, PKIB, ACSM3, FGFRL1, DSC2, DSG2, MLST8, GPATCH4, ADCK2, SLC38A4, HNRNPL, ALDH4A1, SOWAHB, CEBPA, CDK11A, PITPNC1, PRKCD, MRM1, ACADS, PSMC4, CHKA,
PLCE1, MUC17, CIDEC, CDC42EP4, PDAP1, MAOB, RNF126, MYZAP, DTX4, TMED5, CEACAM5, ANXA1, RRS1, ETFA, GALNT2, SGK2, DUS3L, ACADVL, PMPCA, BOK, UGT1A10, GJB2, ESRRA, UNC13D, RFX2,
NOLC1, TRAP1, PES1, HIC2, NTSR1, CXorf38, BCCIP, PUS1, WDR18, AP1M1, NOC4L, COTL1, A4GALT, PPRC1, LYAR, PISD, PFKP, TBX3, GPC1, UROS, EPB41L1, CH507-42P11.8, MYBBP1A, SCAP, ANGPTL4,
ALDH3A1, BRIX1, FSTL3, PPP6R1, VDAC2, KLHDC7A, SLC29A3, MARS2, TRMT61A, ELOVL1, UGT1A8, IGSF9, GCOM1, IPO4, LPCAT3, TRABD2A, PPP2R3A, TYRO3, EGFL7, REN, ITGA3, HMOX1, SLC25A42, TNK2, URB1,
ADAM19, IFFO2, RP11-1166P10.1, POFUT1, STON2, PCSK6, OAF, OSBPL1A, RELL2, PRKCA, PAQR5, B4GALT5, NPAS2, TNFRSF1B, ADGRB2, POU3F1, DVL1, ACSBG1, FABP1, AGPAT2, PEX5, VAT1, ARHGAP26, CASP7, PHLDA3,
TNFRSF21, KATNB1, SMYD5, ANXA11, ABHD6, KLF11, MAST2, GRPEL1, PRMT5, KIF7, SH3BP1, EPHB4, TPX2, ACAA2, FRRS1, TMEM161A, INTS11, PLIN2, HMGCS2, PCSK5, GDE1, NIBAN2, KLF16, SRCIN1, EEIG1,
ARHGAP27, IDH3B, PRKAR1B, DEDD2, CCDC33, RBMS1, SGTA, TLE1, EFNB1, IRS2, TM4SF4, ANXA10, GSK3A, RABEPK, SLC52A3, HABP4, HPGD, POR, NECTIN2, NR1H3, TMEM53, KRT20, SLC27A4, ENTPD5, WSB2,
ACSL5, MPP7, TRMT1, EHHADH, PPP1R1B, ACY1, PLIN4, PALM2AKAP2, PDK4, ADRM1, LIPE, AKR1B10, ABC13-47488600E17.1, SLC16A5, FDFT1, PITPNM1, EPHB2, PRSS12, MLYCD, PC, DMTN, ADORA2B, PLIN1, CLMB, CPT1A

Down-regulated or lower (250):
ACCS, ACOXL, ADAMTS6, AKAP7, AMOT, ANXA4, AOC4P, ARFGEF3, ARID5B, ARL13B, ARLN, ARMCX6, ARSJ, ARSL, ATOH8, ATP1B1, ATP6V1B1, ATP7B, B3GALT5, BCAS1, BDNF, BMF, BRWD3, C1orf21, C2CD5,
C9orf152, CACNA1H, CACNA2D2, CAMK2B, CBFA2T3, CCNG2, CD200, CD47, CDH7, CDKN1C, CFH, CFTR, CHD6, CLCN4, CLEC3A, CLIC5, CNOT8, COBLL1, CRB2, CREB3L1, CTDSPL, CTPS2, CTTNBP2, CXADR, CYP2W1,
DACH1, DENND11, DENND2B, DHFR, DLL1, DLL4, DMXL2, DNAJC4, DPEP1, ELOVL7, EML4, ENTPD8, ETS2, ETV1, FAIM2, GAD1, GALNT3, GCNT1, GFI1, GGT6, GLCCI1, GLUL, GNAI1, GPC2, GPR37,
GRAMD2B, GSTT1, HES6, HGD, HID1, HOXC6, ID2, IFT27, IL13RA1, INSM1, ISL1, ITGA1, ITPR2, IVNS1ABP, KANSL1L, KCNH2, KCNJ3, KIF13B, KIF19, KLRC2, LAMB2, LPAR6, LRIG1, LRRC37A4P, LRRC75B,
LYPD8, MAP3K5, MAPRE2, MARCHF3, MAST4, MATN2, MBOAT2, MCF2L, MDK, MEIS1, MEIS2, METTL15, MEX3A, MEX3B, MGAM2, MMP14, MUC13, MUC16, MUC2, MUC20, MXD4, MYO5C, NCOA2, NEB, NEURL1,
NEUROG3, NOTUM, NPC2, NPY6RP, NR3C2, NT5E, NUCB2, ONECUT2, OR51E1, PAPSS2, PARP14, PBX1, PBXIP1, PCGF3, PCMTD1, PDGFC, PDP1, PDZK1IP1, PGM2L1, PIK3AP1, PIK3R3, PJA2, PLA2G4F, PLBD1, PLCL2,
PLD1, PLEKHB1, PLK2, PLS3, PON2, POU2AF1, POU2AF3, PPM1K, PRDM8, PROM1, PROS1, PROX1, PTAR1, PTPRB, PTPRO, PYROXD2, RAB26, RABGAP1L, RAMP1, RAP1GAP, RAPGEF3, RASSF3, RASSF9, RCOR2, RIMBP2,
RNASE4, RP1-152L7.5, RRM2B, RUNX2, SBK1, SEC24D, SEMA3A, SERPINA1, SH3BGRL, SHANK2, SI, SLC10A5, SLC12A2, SLC16A7, SLC25A29, SLC28A3, SLC37A3, SLC38A11, SLC46A3, SLC5A9, SLC6A20, SLITRK6, SMAD5, SORL1, SPDEF,
SPEG, SPNS3, SPRY1, SPRY2, SSTR5, ST3GAL5, ST6GAL1, ST6GALNAC1, STAT2, STEAP4, STING1, STXBP1, SUSD6, TBC1D8, TBX10, TFDP2, TGFBI, TIMP2, TM7SF2, TMEM132A, TMEM61, TMEM63A, TMPRSS2, TMX4, TNFRSF11B,
TNS1, TOX, TP53I11, TP53I3, TP53INP1, TPM1, TRAF5, TRIM21, TRIM5, TRIQK, TSPAN12, TSPAN8, UTRN, VANGL2, VASH2, VWA5B2, YPEL2, YPEL3, ZDHHC23, ZG16B, ZNF169, ZNF224, ZNF322, ZNF608, ZNF618
